Gene list: Carboplatin-6 mg/kg in Saline-Rat-Kidney-3d
Species: Rattus norvegicus
Database: Enrichr library DrugMatrix
Set type: genes differentially expressed in rat or human cells and tissues after a compound
Resource: https://ntp.niehs.nih.gov/drugmatrix/

Up-regulated or higher (299):
Glod5, Oplah, Dcxr, Sephs2, Zeb1, Cela1, Ip6k1, Tbc1d10a, Mxd4, Rfk, Tsc22d1, Ca3, Pacsin2, Slc19a1, PTHR1, Ivns1abp, Pebp1, Ran, Sdhb, Gprc5c, Clta, Creld2, Gstt3, Hadh, Rpsa,
Cltrn, Uqcrc2, Plpp3, Rbbp7, Txn1, Tgm2, Hexa, Cpt1a, Nlgn2, Unc50, Nrep, Cpt1b, Tsku, Rpl6, Pmm2, Fkbp1a, Lamtor1, Cdc42, Tmem14c, Cs, Stk10, Tagln2, Gclm, Fzd5, Tpcn1,
Mmp14, Bkgd, Wls, Ctsh, Hao2, Nnt, Immt, Mmp11, Med25, Psmd11, Lrp2, Dpp4, Tmem222, Arf5, Dhrs3, Stard7, Cox8b, Slc37a4, Get4, Dao, Usp2, Ibsp, Crem, Cidea, Bsg,
Dusp3, Ipmk, Pdia3, Psmd2, Rps11, Cox7b, Pnrc1, Pmpca, Acadl, Uba2, Dennd5a, Bri3, Fbxl14, Cisd1, Cmtr1, Bzw1, Ldhal1, Uap1l1, Tbca, Igsf11, Slc13a2, Ugdh, Atp5f1c, Nat8f3, Spp2,
Eln, Nherf1, Prss8, Smndc1, Ehd1, Nr1h4, Pnpla2, Med20, Smad5, Alad, Hspbap1, Xylb, Rpl10, Tfam, Adora3, Fahd2a, Cubn, Fabp4, Ptprj, Cbs, Timm10, Afg3l2, Acads, Nt5e, Atp1b1,
Nlrp6, Dst, Hopx, Bcas2, Tubb5, Stt3b, Gfm1, Apcs, Ndrg1, Wbp1l, Clcn1, Ucp1, Gstp1, Acy1, Ammecr1l, Kiaa1191, Cox5a, Nptxr, Ezr, Ndfip1, Hspa4, Slc4a2, Gclc, Prph, Sephs1,
Sdcbp, Plcg1, Rheb, Pklr, Ndel1, Gldc, Per1, Rab11fip3, Tuba1b, Rab11a, Sdhd, Egf, Sparc, Btbd2, Klk1b3, Src, Fbp1, Slc25a10, Stmp1, Casr, Cxxc5, Crym, Snw1, Akr1b15, Ndufb8,
Selenoh, Aoc3, Ltap1, Plpbp, Map3k12, Sptbn1, Camk2n1, Dnpep, Sult1c2a, Cox18, Nr2f6, Herpud1, Wsb2, Ehd4, Cbx6, Mgp, Tob2, Dgat2, Eci3, Acadm, Vdr, Ak2, Prdx1, Atp5pb, Cib1,
Rps6, Zfp354a, Glmp, Grn, Cavin1, Mif, Ndufv2, Ptcd3, Atp6v1a, Sppl2a, Galnt2, Uso1, Odc1, Tmem134, Mrpl15, Mrps33, Srsf5, Rack1, Col4a5, Phlda3, Wapl, Arf4, Swi5, Nnat, Gstm1, Gsta3,
Trak1, Col4a1, Comt, Ptpn6, Cdkn2c, Nme2, Acly, Mtx2, Glb1, Adipor2, Cltc, Mpc1, Fasn, Folr1, Raly, Adam10, Mgat1, Txnip, Ranbp1, Fmo1, Fcgrt, Son, Faap24, Pyroxd2, Nedd8,
Tmem252, Dhrs11, Prc1, Psat1, Slc25a4, Gatm, Rps20, Abcc6, Tst, Pts, Tpt1, Rbp1, LOC494529, Ube2b, Tmem51, Ctsl, Pgam1, Slc7a12, Myh11, Picalm, Rab11fip5, Umod, Bckdhb, Flna, Dusp7,
Stmn1, Rhoc, Enpep, Trim35, Snx5, Nfe2l2, Yrdc, Aph1a, Rin2, Ldha, Lrpprc, Calm2, Arl6ip5, Sert1, Furin, Akt1, Phpt1, Gpr21, Cdkn1a, Mpst, Samm50, Calm3, Rps15

Down-regulated or lower (301):
Zfp36l1, Map4k3, Lrpap1, Gsta2, LOC685548, Tns1, Defb1, Idh3g, Clcnka, Mrpl9, Cand1, Btg2, Trappc1, Bles03, Mesd, Copz1, Rnf128, S100a4, Tmem176a, Cx3cl1, Krt7, Psmb7, Calb1, Kifc1, Sod1,
Cox17, Tnfsf12, Eef1b2, Cul3, Gss, Npm1, Cd302, Canx, Retsat, Grhpr, Upb1, Slc22a1, Mrpl10, Hrg, Itpa, Acadvl, Fxyd2, Rpl39, Mrpl42, Cr1l, Cth, Anp32e, Tmem50b, Arl8b, Fuom,
Ermp1, Irf1, Pgrmc1, Mrps5, Ubl3, Fbxw5, Hspe1, Glyatl2, Bacc1, S100a1, G6pc1, Rmnd5a, Nap1l4, Ube2z, Aldh6a1, Dnaaf9, LOC103690178, Smpd1, Baat, Mal2, Cnot8, Psmc2, Tcp1, Khk, Mrfap1,
Bex3, Fuca1, Rab5a, Urod, Msantd4, Pabir1, Rpl23, Pmvk, Lamp1, LOC302085, Jade1, Tmbim6, Thada, Ubqln4, Fbxw11, Pcca, Aifm1, Akr1b1, Agxt2, Arhgdib, Ces1c, Alcam, Serbp1, Bpnt1, Cyp2e1,
Ca2, Cisd3, Arhgap21, Cdip1, Rhot1, Atp5mc3, Ndufa10l1, RGD1564906, Atf3, Tmem126a, Psma1, Slc12a7, Suclg1, Rnf5, Gal, Lyz2, Jun, Myadm, Msrb1, Arl2bp, RT1-Da, Rps5, Ccni, Pole4, Ndufa3,
Rnpep, Slc38a2, Ndufb10, Emc2, Commd8, Cdipt, Perp, Wfdc2, Cox7a2l, Gtf2h5, Fth1, Fos, Dpys, Hmgn1, Ak3, Ier2, Kcna2, Igfbp3, Tacstd2, Septin4, Lamp2, Isyna1, Pcsk7, Tacr1, Fundc1,
Atp6ap2, Ndufa5, Hspa8, Rarres2, Crb3, Cxcl12, Irf2bpl, Slc22a12, Rdh16, RGD1561181, Galm, Ntmt1, Echdc2, LOC100910973, Rps19, Gpx3, Nit1, Klf6, Mrpl32, Slc25a45, Hspa5, Spop, Bcr, Nupr1, Rida,
Ggh, Ddx1, Fbln5, Rab29, Tmem254, Ctsf, Cryab, Cggbp1, Inmt, Rpl12, Tmem256, Spp1, Zfp36l2, Nme1, Luc7l2, Selenop, Pecr, Anxa5, Cd74, Tsen34, Anxa1, Thnsl2, Jagn1, Rraga, Vps72,
Sccpdh, Kctd6, Rps3a, Cndp1, L3mbtl2, Cox19, Cuta, Mgst1, Nit2, Capg, Apoe, Anp32a, Tollip, Ttc1, Ndufb11, Itm2c, Id3, Nudt4, Tff3, Psma4, Rpl10a, Hmgn3, Sf3b2, Slc4a4, Mpp1,
Rnasek, Pbld1, Ola1, Akr7a3, Vps51, Acat1, Lamtor2, S100a16, Epcam, Timm8a1, Pxmp2, Crat, Bnip3l, Atp5mf, Btf3, Dpagt1, Hcfc1r1, Vdac3, Igfbp5, Rbm8a, Osgin1, Gbe1, Slc22a18, Macrod1, Jtb,
C13h1orf116, Ldhb, Atp6v1c1, Gnb1, Coa5, Pccb, Clp1, Ivd, LOC100125365, Wdfy1, Nr1h3, Pfdn1, Esd, Cops9, Larp4b, Hmgb1, Dcn, Rela, C13h1orf115, Ddc, Nfib, Pfdn5, Acss2, Nr0b2, Slc6a18,
Atp5mc2, Slc25a30, Iah1, Cyb5a, Ctnnal1, Rpl29, Acsl3, Sat2, Psenen, Kmt5a, Fbl, Rps17, Ddx24, Cycs, Mrpl16, Card19, Eif3h, Taldo1, Popdc2, Rhoa, Pgk1, Eps8, Cxcl10, Klc1, Gdi2,
Rai14
